Gene set: Down-regulated Genes In mutHtt Expressing HEK293 Cells GSE78928
Species: Homo sapiens
Database: Enrichr library HDSigDB Human 2021
Study: GSE78928
Set type: gene signatures collected for Huntington's disease research
Resource: https://www.hdinhd.org/

Genes (142):
ABCD2, ACSL4, ADD3, ADGRL3, ADM2, AHNAK, ALDH1L2, AMN1, ANGPT1, ANK2, ANK3, APOBEC3B, APOBEC3D, APOBEC3F, APOBEC3G, APOBEC3H, ARHGEF6, ASNS, ASS1, ATF3, ATP1B2, BACH2, BASP1, BCAT1, BCHE,
BMP6, BNIP3L, CA2, CALCRL, CCND2, CDC14A, CDH1, CDKN1A, CFAP97, CHAC1, CLIC4, CLU, CNTN1, CORO2A, CRYL1, CTH, DARS2, DCLK1, DDIT4, DDR2, DEPTOR, DHRS3, DOCK11, DSC2, EDIL3,
EEF1A2, EIF4E3, EMP3, ENPP2, FAM131B, FLT1, FSCN1, GNG12, GNG2, GPM6A, H1-0, HHIP, HPCAL4, HSPA13, IFI30, IFITM1, IFITM3, IL6R, INSIG1, IQGAP2, ITGA4, ITGA9, JDP2, KRT8, LBH,
LIMA1, LRATD2, LRBA, LRP1, LRP2, LRRC8D, MDFIC, MET, MGAT3, MMP2, MTHFD2, MYOF, NID2, NRCAM, PAQR8, PCK2, PDK1, PEDS1, PEDS1-UBE2V1, PGM5, PHLDA2, PHLDB2, PLAT, PLCB1, PLEKHG1,
PNPLA8, PRKDC, PRKG1, PROCR, PROS1, PRSS12, PSAT1, PTPRD, RBP1, SEMA3E, SEMA6B, SERPINF1, SESN2, SFRP1, SLC25A24, SLC2A12, SLC2A14, SLC2A3, SLC35F1, SLC39A10, SLC7A11, SLFN5, SMARCA1, SNTB1, SPARC,
SPOCK3, SYNE1, TCF24, TET1, TGM2, TMCC3, TMEM255A, TMEM47, TMT1A, TSC22D3, TSPAN2, TTC33, UBASH3B, VCAN, VLDLR, ZC3H6, ZNF217
